Organism: Homo sapiens
Source: Enrichr library Kinase Perturbations from GEO
Set type: genes differentially expressed after knockdown, knockout, mutation or overexpression of the named gene
Resource: http://www.ncbi.nlm.nih.gov/geo/

Up-regulated or higher (300):
AARD, ABL2, ACKR4, ACOT13, ACSL5, AKAP8, AKR1C3, ALS2, AMN1, ANK3, ANKRD10, ANO2, AP1S3, AQP5, AREG, AREL1, ARHGAP35, ARHGEF3, ARK2N, ASNS, ATF6, AUNIP, B2M, BATF2, BGLAP,
CA13, CA6, CALCB, CAVIN4, CCDC32, CCL5, CD200, CDC45, CDCA7, CDV3, CDYL2, CELF4, CEMIP2, CEP44, CFAP141, CFAP276, CFAP53, CFAP90, CGA, CHKA, CLEC14A, CNOT10, COBLL1, COCH, COQ5,
CREB5, CSRP2, CSTF2T, CTNND2, CTSV, CUBN, CYP26A1, CYP27A1, DBNDD2, DCBLD1, DDIT3, DDX19B, DLAT, DNAJC7, DNASE1L3, DOK7, DRC1, DSTYK, DUOXA2, E2F8, EDEM1, EFCAB12, EHD4, ELAVL1, ELOA,
EPCIP, ERC2, EREG, EVA1A, EXOSC9, FAHD1, FAM107B, FGD6, FGF21, FJX1, FLVCR1, FOXA2, FREM2, FRRS1L, GCH1, GDF5, GLYR1, GNB4, GNPNAT1, GPC4, GPRC5A, GPT2, GZMM, H2BC11, H2BC18,
HDC, HELB, HFE, HK2, HNRNPD, HORMAD2, HOXA5, HSH2D, HSPH1, ICA1, IDO1, IDS, IL18BP, IL33R, INO80C, INSL6, IRF7, ITIH2, JAKMIP2, JPH2, KCMF1, KCNK1, KIAA0753, KLHDC10, KLHL30,
KLHL38, LAMA1, LAP3, LAS1L, LCAT, LCK, LHX5, LOC100130301, LONRF3, LRRC8D, LSG1, MAGI1, MAOA, MAP3K5, MAP4K4, MAP7D2, MBOAT1, MCM10, MCUR1, MELK, MELTF, METTL16, MKX, MLLT11, MOGAT2,
MSX2, MTHFD2, MTUS2, MUSTN1, MYOM1, NAPG, NDUFAF1, NDUFAF5, NFE2L2, NGDN, NKD2, NLRC3, NOP56, NOX4, NPAS1, NR2F2, NRAP, NSL1, NUAK1, NUPR1, OAS1, OASL, OGFOD1, OLFML2B, OTUD7A,
P2RX7, P4HA1, PALMD, PARVB, PDE1B, PDE7A, PDE9A, PDGFC, PFKFB3, PFKP, PHYH, PIF1, PNMA2, POLE2, POLR1A, PON3, PPM1L, PPP1R3A, PPP1R3G, PPTC7, PRDX4, PRKAR2B, PRKX, PRPF3, PRPSAP2,
PRSS22, PSAT1, PTGR3, PTPN13, PTPN22, PTTG1, RAB3GAP2, RAE1, RAP1GAP2, RASAL2, RASL11B, RBBP8, RDH10, RINT1, RNASET2, RNF24, RPS24, RSL24D1, RYR1, SAMD4A, SAP18, SAP30BP, SCN5A, SDHAF2, SEC11C,
SEMA4A, SEMA4F, SETD7, SGMS1, SGMS2, SH3RF1, SHCBP1, SHQ1, SIN3A, SLC17A7, SLC25A13, SLC25A15, SLC25A30, SLC25A43, SLC26A2, SLC39A4, SLC39A6, SLC9A7, SLC9B2, SLCO1A2, SMIM3, SNAI2, SNRPA1, SP110, SPATA13,
SPINT1, SPP1, ST7L, STAMBPL1, STARD13, SUCNR1, SURF6, SYCE2, TAF1A, TANC1, TBC1D8, TBL1X, TDRD7, THUMPD1, THYN1, TIMELESS, TMEM161B, TMEM54, TMEM59L, TRAF1, TRAF3, TRAIP, TRIM54, TRIM56, TRIM69,
TSLP, TTC27, TTC9, TUFT1, TULP4, UBASH3B, UBL3, UBR2, UCHL1, UNG, USP18, UTP23, UTP6, VAPA, VDAC3, WASF3, WDFY1, WDR33, WIPF3, WNT3, XAF1, YWHAB, ZBTB14, ZNF365, ZNF750

Down-regulated or lower (300):
IFT52, KANSL1, GPC6, C11orf58, KLF12, NHERF1, SKA1, FCGR1A, NCF1, ADGRG7, CDON, DNAJC15, UBTD2, NDFIP1, LNX2, TFG, USP42, LIPA, GPR65, FAM185A, RAP2A, DNAJC13, SLC15A3, C1QTNF2, SIAH1,
CUL4A, RPL17, PLD4, FITM1, RPS6KA5, SAXO1, THRAP3, TNNT2, COX7A1, S1PR3, TMEM59, EFCC1, PDCD6IP, P2RY10, CDC26, THUMPD2, SGCE, ASB9, SLC13A4, EHBP1, FAM168A, NRROS, BBOX1, NFIA, ARFGEF3,
RAB7B, RNF130, RFK, KCNE4, SNCA, MLH1, RREB1, LACC1, MTARC2, PCYT1A, HSBP1, OR5L2, CES4A, ARHGAP31, BTK, ULK2, GK5, RHPN2, EPHX2, WAS, SESN1, VPS29, CYB5A, SELENOP, G0S2,
DOCK1, WFIKKN2, PPP2R5A, LPAR1, ERICH3, SPTAN1, OR2M3, HLF, MRPS14, CLMP, LONRF1, INPP5D, EGFR, HYDIN, FBXL3, EMP1, RAB11B, NUBPL, ZMAT4, SLC17A5, RMDN1, RECK, PCDHA4, HMG20A, COX16,
ALOX5AP, CCDC34, SH3BP5, BRDT, XBP1, LMO4, TBX15, PDE4DIP, SLC44A1, WDR20, TMEM51, DBI, CD34, CTTNBP2, GALNT11, PHETA2, OCA2, SFXN4, BMP3, BORCS7, TMEM69, SORCS1, GRK4, C3AR1, TCAF2,
TREM2, CLEC4D, KCTD18, CEACAM19, CNRIP1, GJC1, WARS2, RFX7, UBE2B, LAMA4, STRADB, SAP130, CFP, HOXA2, ID4, TIMD4, STAB1, ENOX1, PHTF1, TMEM38B, PARP8, ACOT12, PIGP, DPT, CASP2,
GTF2A2, SMAP1, HERPUD2, EFHC1, PJA1, SEMA5B, PHACTR2, SOX4, CMC1, ARHGAP25, RBM4B, RGS18, EFNB2, METTL8, LYZ, RNF111, SNAPIN, FGF10, PMP22, NKAIN4, C5orf22, TSLIG1, BASP1, SELPLG, ATP6V0E1,
MSTN, OMA1, NSMCE4A, PSTK, CDH1, GHR, CDH3, SVIL, YIPF4, GSTA3, PCDHA10, C2orf42, OR52B6, MYO1F, VPS35L, ZNF606, PRKAR1A, MYO1G, KLF3, LY6H, COX20, LPXN, SLC9A3, ADGRE1, CAT,
FDPS, LEFTY1, SKIC8, SCD, ADD3, TATDN3, HERC2, INSC, ADAD1, CTSK, SULT6B1, UVSSA, NFE2L3, DUSP11, MRPS9, MDH1, NDN, RAP2B, DBX1, OTUD7B, PCYT1B, MTMR12, RAF1, COL6A5, PRPF6,
RRAGC, LYL1, KHDRBS3, CD300C, DLK1, PRXL2C, BCAS2, C1QTNF7, NRP1, WDR86, ACKR3, WNT2, EEF1A1, ITGB3BP, FMO1, UBE2E3, ACVR2A, H19, HAO1, ANTXR1, MANSC1, KIAA1217, EXOSC8, MGST3, FCER1G,
SMAD4, GATC, SAMSN1, NRBF2, B3GALNT1, KCNJ6, COL1A2, ATG3, C5orf34, KRABD3, HMX1, ISCA1, EGFL6, OXA1L, RAC2, FERMT3, OR3A2, EID1, LILRB3, FAM120B, LRCH3, LDB2, ARHGAP10, RAB19, WNT4,
SIAE, TYROBP, LHFPL2, IGFBP3, NXPE3, SSBP2, LRRC17, NAPEPLD, BBS2, CNTNAP3, KLHL13, OARD1, ABCA8, HOXA9, DDX59, CNBD2, OR5B17, COMMD10, NTAN1, TXLNG, TANC2, HEATR3, NXPE4, TMED2, TSTD2

Set: ATM_knockout_75_GSE23116
Study: GSE23116
